Organism: Mus musculus (genes given as human orthologs)
Source: ChEA3 benchmark signatures
Content: genes that go up after a single transcription factor is knocked out, knocked down or overexpressed (GEO study)

Genes (173):
ACOT1 ADAM18 ADAM21 AGXT2 ANKRD2 AOC1 APOC3 ARHGEF16 ARL14 ASTN2 ATP6V1E2 BBC3 BECN2 BRSK1 CACNA1C CACNA2D3 CACNB2 CACNG3 CACNG4 CALCR CAMKV CCR4 CD177 CD70 CDH9
CELF3 CLEC18A COL6A1 COL8A2 CPEB1 CPLX4 CRYAA CTH CYP11B2 DGKK DPY19L2 DUSP14 DYNC1I1 ERAS F9 FAM222A FAM3D FBLN7 FBXL2 FBXO31 FFAR4 FGF11 FGFBP1 FOXI1 FSD1
GLDC GLIPR1L2 GLRA4 GNAT1 GPR173 GPR4 GPX6 GRK1 GRM4 GSC2 GUCY2GP HCN1 HES7 HOXA1 HRH2 HS3ST5 HSF5 HSPA12B HTR2C IGF2 IGFBP2 IGFBP6 IGSF21 IL20RA IL25
INHBC INHBE IYD KCNA5 KIF26B KRT79 KRTAP13-1 KRTAP17-1 KRTAP4-16 LALBA LARGE1 LDOC1 LYG1 MAEL MCRIP2 MNX1 MSC MUC2 MUC5B MUSK NAP1L2 NDRG4 NECAB2 NINJ2 NIPAL2
NKX3-1 NMUR2 NTF4 NXF3 OTOP2 PAM PCSK9 PDE1A PDE6B PIK3R6 PLAC1 PLEKHG4 POLN PPP1R1B PPP1R1C PPY PRAME PRELID3A PRMT8 PRR32 PRSS36 PRSS53 PSMB11 PTF1A PWWP2B
RBM46 RGN RHOV RPRM RPS6KA6 RTL5 RTN4RL2 SCNN1B SERPINB11 SHROOM4 SLAMF8 SLC10A2 SLC17A7 SLC30A8 SLC35G3 SLC39A5 SLC45A1 SLC47A1 SLC6A5 SLC6A8 SLITRK5 SNX22 SOHLH2 SPDEF STAC
STBD1 SYT13 TEX29 TKTL2 TMEM132D TMEM190 TMPRSS11A TMPRSS13 TOX3 TRIM43 TRIQK TSKU TTPA TYRP1 VGLL2 VSIG1 WBP2NL XKR4 ZAR1 ZFP82 ZKSCAN4 ZP1 ZP3

Experiment: PBX1 OE MOUSE GSE22313 CREEDSID GENE 2627 UP
